Organism: Homo sapiens
Source: Enrichr library LINCS L1000 Chem Pert Consensus Sigs
Set type: genes differentially expressed after treatment with a drug or compound
Resource: https://maayanlab.cloud/sigcom-lincs/#/Download

Up-regulated or higher (247):
CCNB1, NRGN, APOBEC3B, PPOX, MID1IP1, IGFBP5, ESM1, PKP4, FADS2, LMO2, KRT14, PRKACB, EFNB3, ACADM, SRC, ALDH1A2, MMP7, MMD, F5, DLK1, KRT15, TBL1X, P4HTM, LTF, LILRA2,
ANPEP, SLC22A4, POLR2I, SERPINB5, KRT1, HSPA6, CDH12, TRPS1, ALDH2, MARCKS, RGS3, RHOB, FKBP1A, CHST1, CCL20, LY6D, DKK1, RCAN2, HSPA2, ENPP1, TBC1D8, COL2A1, KRT5, DGKZ, WDTC1,
G6PD, DLD, NPTX2, IDH2, VASP, SLC2A10, SAT1, IL1R2, ADH5, TFAP2C, HS2ST1, TMEM14A, HP, BACE2, EFHD1, PRKAR2B, ZFHX4, UGDH, GPSM2, PENK, CHSY1, HDGF, PDLIM3, DNAJA3, CRK,
DUSP6, GLUD1, TIAM1, CALML5, TRIB2, SCAND1, EREG, RTN2, IFI6, RGL1, TMEM158, ACTA1, SERPINB3, RBP4, WDR7, CD74, GALNT10, STC1, PHF3, RRAGD, RGS4, PROM1, TRIP6, NME4, SERHL2,
SRGN, SDC2, LMNB1, GPAA1, NUDT9, TNNT1, GRINA, CALML3, S100A12, MYC, MB, TFF1, SNCAIP, CA2, ARHGAP26, TMSB15A, ADCY2, KRT23, MICB, CRISP3, TCAP, TSC22D1, FKBP11, APLP1, ARPP21,
SLC26A2, CRABP2, MITF, NDN, MSL1, SLC16A6, IER3, CDC45, TSPAN5, TCEAL9, CXCL3, APOBEC3A, SAP30, GRB7, CLCA2, TSPYL5, THAP4, CKAP4, CA12, CDC20, MUC4, PRDX2, MYBPC1, CSTB, CADPS2,
ATP6V1D, PLPP3, ZNF652, CD200, SOX9, PMM2, GPR88, AMDHD2, ZNF423, MYT1L, HSPA1A, PLIN2, CPNE1, DSP, HLA-B, POSTN, ADORA2B, PI3, CS, CFB, PTP4A3, S100A7, BSG, PDE4DIP, PFKM,
S100P, OXA1L, SYNM, IRF2, TRAF5, NKX3-1, S100A2, ANO3, HNMT, TLR4, DPYD, MAP4K4, CEBPB, C5AR1, NSMF, PCK1, MFGE8, AMPD2, PGAM1, DLGAP4, RIPOR2, PIP, EPHB2, FGB, EEF1A2,
POLG2, PKM, MYB, GOLM1, SERPINB4, ADAM8, FABP4, TPBG, TWIST1, MUC5B, CAB39, CXCL8, ZNF395, ST6GALNAC2, INHBB, PFKFB3, KIF20A, CLGN, NDUFA5, SOD2, ZEB1, TXNDC9, CAPN2, HMGA2, ARMCX1,
DDAH2, MAPK13, DAP, IRAK3, ZNF91, CXCL5, DMXL2, KCNJ2, CXCL1, MLPH, NFE2, PDLIM4, TCIRG1, SLC17A9, LY6E, EXT1, HSPA8, ADM, CTSK, CBR3, GABRP, CNN3

Down-regulated or lower (245):
GAS6 SIK1 FASTKD5 PCK2 LAMP3 SFTPC TENT5C COL14A1 DDX5 SCNN1A GOLT1B EDIL3 ITM2A DENND1B PALLD ODC1 KAZN LITAF GADD45A CDH1 VAMP8 TPSAB1 OGA LAP3 ADIRF
VAMP1 DIPK1A SCGB1A1 HSPB8 TMEM131L VEGFD USP13 HSPA14 PRNP LTA4H AEBP1 RGS10 CGRRF1 TCF21 HEATR1 DACT1 LTBP2 PLLP CCNB2 ITGB2 TIMM17B P2RX5 RRAS TYRO3 MRPS7
CXCL9 ALDOB C1R LSM7 MAPT GPX3 RPS4Y1 FLRT3 EFEMP1 CRELD2 CCL19 TACSTD2 PTGER4 CES1 SFTPB WFDC1 CYP27B1 NOSIP TEK TRAM1 SLC19A2 SPINK1 PKIG TGFBR2 SFTPD
SERPINB6 RNPEP FXYD6 C4BPA HSD11B2 PYROXD1 LY86 FBLN1 SLC1A1 RALA AQP3 RRAS2 GALNT3 TSPAN8 CYB5A PSAT1 OPN3 CDK6 LGALS3BP DLC1 VCL GZMK ELL2 HSD17B6 HOPX
YBX1 SCPEP1 IL2RG COL4A3 RNF7 DTX4 GGA2 C7 CTSV MAMLD1 FIS1 NIT2 SEL1L3 IGF1 ARHGEF6 MFSD6 AMIGO2 COG7 RPL36 IGHMBP2 TUFT1 GCH1 IRF8 GATA3 ALOX5AP
PRSS8 NKX2-1 NOTCH1 COBL JPT1 PTGDS MED21 MXRA5 AOC3 AOC1 ZNF589 FBLN5 CCL21 CIAPIN1 SERPINB7 AGTR1 EIF5 MT1F BEX1 TSC22D3 UTRN TPSB2 ATF3 CD69 MSLN
ITGBL1 PLS3 ABCG1 CHRDL1 NCF4 JAM2 ADGRL2 VSIG4 RAB1A DPP4 RAB3B SUCO ADGRF5 TYROBP CD2 UBQLN2 HPGD TFDP2 MFAP4 CLU ADH1B OLR1 VDAC2 CTPS1 PRELP
CNDP2 C1S PIK3C2B FCN3 AP2M1 CLN5 IFI44L TFG TIGAR C1QB B3GNT2 CTSC SFTPA2 ADRB2 ME2 ADAMTS1 CLIC5 KCNMB4 DDA1 ATP1A1 RNF128 PDGFC EIF1AY NUP85 JAM3
PSMD2 MYO1B FILIP1L LSM4 TAOK3 BLNK ANOS1 USP9X SGPP1 RGS1 PLPP1 EDNRA CMAS PRKCI PLSCR3 MYH11 GLDC DHCR24 ABCA8 ASNS SLC34A2 ZBTB20 PLAU P3H2 OFD1
SPOCK2 CYP4B1 SFRP1 SEMA4D CSRP2 HLA-DQA1 FOLR1 NMRK1 NELL1 BTG3 OLFM1 GPR171 HPGDS PIR SRPX MATN2 MEIS1 TLK2 PERP RARRES2

Set: Hexylresorcinol
